# CRCGN015_MCF10A.WT.HP_24H:L10

Organism: Homo sapiens
Source: Harmonizome dataset Carcinogenome Chemical Perturbation Carcinogenicity Signatures
Set type: small molecule perturbation
Association: gene-small molecule perturbation associations by differential expression of gene following small molecule perturbation
Measurement: gene expression by L1000 assay

resorcinol 97.3 um perturbation at 24 h in MCF10A.WT.HP (Carcinogenome)

Increased expression (18):
AGR2 ADGRE5 FKBP14 SPAG4 DDX10 CNRIP1 PNKP PPARG CCL2 VGLL4 TIMM17B GET1 SATB1 BACE2 DCUN1D4 COMP PPP2R1A PDIA5

Decreased expression (21):
SCYL3, ITFG1, CTNND1, TARBP1, ARID4B, TENT4A, G3BP1, SLC5A6, SGK1, GNAS, CCNB1, WDR26, LYPLA1, STXBP2, TRIB3, RCAN3, GDF15, CPLANE1, CORO1A, LYPLA1-TCEA1, ZNF354A
